# cetirizine-2829

Organism: Homo sapiens
Source: Harmonizome dataset CMAP Signatures of Differentially Expressed Genes for Small Molecules
Set type: small molecule perturbation
Association: gene-small molecule associations by differential expression of gene following small molecule perturbation
Measurement: gene expression by microarray

Increased expression (98):
AEBP1, ZNF652, POU2F2, ZC3HAV1, FLOT1, IFT38, IDS, SGK2, N4BP1, CRHR1, RETN, CFAP70, PCM1, FGF13, SBNO1, PCNX1, CSF1R, SSX3, MED13L, NFKBIB, SLC4A4, UPP1, PPP1R12B, ONECUT2, ZNF484,
AKAP8L, RAB11B, HPX, POFUT1, ANP32A-IT1, CROCC, KANK1, ZFYVE9, ST3GAL4, SNRK, RPL23AP53, SLC52A1, FURIN, PREX2, ELSPBP1, SLC16A10, ASAP3, HLA-DQB1, AFAP1, MMP15, MED18, ROM1, KDM8, MFNG, RELN,
EPOR, GNL3L, HOXA10, AMPD1, SORBS1, NR4A2, WNK1, MST1, ST3GAL2, EZR, GREB1, PKNOX1, SLC1A4, GRM7, SLCO2A1, PVR, SRSF5, DLK2, URB1, JUN, WSCD1, BLTP3B, HIVEP2, CDC25C, C8A,
PHF20L1, HDAC5, CCDC40, PDGFB, RNFT1, NNAT, ARHGEF2, ITPKA, NOS1AP, ATM, PPFIBP2, CNPPD1, RBPMS, SRSF7, ZNF419, SPINK1, SH2D3A, GINS4, CASP2, NPC1, ENTPD1, IGFBP5, TAAR5

Decreased expression (98):
MRM1, LZTS3, FAAH, JMJD4, HDAC11, LIG4, PLA2G3, ZNF492, CBX4, CORT, GTF3C5, POLH, DGAT1, SCUBE2, BPHL, PMM1, NDUFAF7, NCAPD3, HSD17B1, PLA2G12A, SPATA7, ZNF480, LRIG1, ZBTB48, SP1,
TRMT13, R3HCC1L, DNMBP, EIF2AK2, MIS18BP1, GPATCH2L, EHMT1, POLR3D, CCDC91, IRF9, METTL16, NCS1, GSTCD, VPS39, DNAL4, SEMA4A, RASA2, YEATS4, KIFC1, RRP9, CUEDC2, SLC25A23, NPM3, CRY1, DRC9,
ASB9, ZNF428, RPRM, MTMR6, ACADSB, PRKAB2, NEU1, ENTPD5, OPA3, BRIX1, EPB41L5, BPGM, FKBPL, TMUB2, RBM41, B4GALT2, DNAJC24, PCDHB8, STARD5, IFI35, SMPD2, PARP16, ERMAP, C1orf159, KLHL25,
ABCA11P, NUDT6, RAB5C, TRABD, RIBC2, ZNF408, GLI3, LRP5, TDRD1, ABCC4, BNIP2, NRBF2, GNA13, PRPH, LYPLA2P1, CISH, CEP97, F3, RHOF, BAG4, IGFLR1, ANKRD36, MDM4
